Organism: Homo sapiens
Source: Enrichr library LINCS L1000 Chem Pert Consensus Sigs
Set type: genes differentially expressed after treatment with a drug or compound
Resource: https://maayanlab.cloud/sigcom-lincs/#/Download

Up-regulated or higher (245):
ABCB6, ABCC1, ABHD4, ACOT13, ADA2, ADGRG2, ADM, AKR1B10, AKR1C1, AKR1C2, AKR1C3, ALDH3A1, ANPEP, AQP3, ASNS, ASS1, ATF4, ATP6V0B, ATP6V1B2, ATP6V1C1, BAG3, BCAT1, BCL2L13, BEX3, BGN,
BLVRB, BNIP3, BSCL2, CA12, CA2, CACNA1A, CACNA2D2, CALML3, CBR3, CCDC86, CD14, CD163, CD38, CDKN1A, CEBPG, CHAC1, CHI3L1, CHI3L2, CHST7, CNOT4, COTL1, CPT1A, CRABP1, CREB3L1, CRISPLD2,
CRK, CSF3R, CTH, CXCL5, CXCL6, CXCL8, CYB5R1, CYP1B1, DDIT3, DDIT4, DLX5, DNAJB1, DNAJB2, DNAJB9, DNAJC2, ECPAS, EDEM1, EGFL6, EIF5, EPHX1, FABP5, FGR, FKBP11, FOSL1, FPR1,
FTH1, FZD10, GADD45A, GAREM1, GATAD2A, GCLC, GCLM, GDF15, GLIPR1, GPM6B, GSTA4, HBB, HBD, HERPUD1, HEY1, HMOX1, HSPA1A, HSPA5, HSPA6, HSPA8, HSPH1, HTATIP2, IDO1, IL7R, IMPA2,
IVNS1ABP, JCHAIN, JMJD6, KCMF1, KEAP1, KRT14, KRT17, KRT6A, KRT6B, KYNU, LAMP1, LEF1, LTF, LXN, LYPD3, MAFB, MAFG, MAP1A, MAP7, MFAP3L, MICAL2, MLLT11, MMP10, MMP12, MSX1,
MT1M, MT1X, MTHFD2, MTMR2, MZB1, NAMPT, NCF2, NELL2, NFE2L1, NKX3-1, NMRK1, NOTCH3, NQO1, NQO2, NRCAM, NTRK2, NTS, ODC1, OPN3, P3H2, P4HA2, PARVB, PCSK1, PDGFA, PEX5,
PF4, PGD, PI3, PIR, PKP1, PLAUR, PLIN2, PLPP3, PLXNC1, POPDC3, PPBP, PPP1R15A, PSAP, PSAT1, PTP4A1, PTPRZ1, PTX3, RAD23B, RAP2B, RBM34, RCAN1, RCN1, RPS4Y1, RUNX3, S100A12,
S100A7, S100A8, S100A9, S100P, SAT1, SCGB2A1, SEC14L1, SEC62, SEL1L3, SERINC5, SERPINA1, SERPINB3, SERPINB4, SERPINH1, SERTAD2, SFTPD, SHMT2, SLC16A1, SLC2A1, SLC30A1, SLC39A14, SLC39A8, SLC3A2, SLC48A1, SLC7A1,
SLC7A11, SLC7A5, SLC7A7, SMCO4, SMOX, SORBS2, SPINK5, SPRED2, SPRR3, SQSTM1, SRGN, SRPRA, STC2, STEAP1, STEAP3, TALDO1, TBC1D31, TBL2, TCTA, TEX10, TGFBI, TMEM176A, TMEM176B, TMEM268, TNFAIP6,
TNFRSF17, TNFRSF1A, TOMM20, TP63, TRIB2, TRIM16, TRIM29, TSKU, TUBB2A, TXNRD1, UCHL1, UGDH, VOPP1, VPS28, WIF1, WNT5A, WNT5B, XBP1, XPOT, ZFAND5

Down-regulated or lower (248):
C7, ARL6IP5, DCK, SOX9, PDGFRL, SLC25A24, EHF, PLXNB1, COLEC11, VEZF1, ENC1, THBS1, CTSC, STK39, EDNRA, NIPSNAP2, LGR4, STK26, AHNAK2, MBP, PVALB, ADIPOQ, PANK3, RGS13, ZNF217,
THBS2, DCN, ISG15, DES, SGCE, APMAP, CHN2, GNAS, XAF1, OAS3, IDI1, PDE10A, SORBS1, PSMB9, FHL1, LGALS3BP, GLS, RGL1, ZEB2, KRT8, PSMB8, SOX4, MEOX2, TESC, COL14A1,
TBC1D9, IFITM3, BST2, PIK3R1, CCNG2, MZT2A, AGR2, CILP, CTSG, COL11A1, AP1G2, PTGIS, OAT, WEE1, HNRNPL, IGFBP5, CXCL10, CRYBG3, DDX60, AOC3, SFRP1, PYCARD, ANXA3, AMIGO2, TMEM243,
SERPINF1, EZR, PALMD, MXRA5, GPD1L, CALD1, MFAP5, CYTL1, RAD51C, F2R, PGAM1, TOP2A, DEFB1, TSPAN8, OAS1, CHRDL1, DPT, PLA2G2A, LAMB1, IARS2, FILIP1L, MX1, FABP1, IFIT2, NR2F2,
SEMA3A, ZFP36L1, SP110, CCL8, HPGD, AMOTL2, ZBED2, NCAM1, PTGER3, DACH1, L1CAM, GPX3, CASP2, OLFM4, MYO5C, HMGN1, TXNIP, PEG3, GOLGA8A, TACSTD2, SC5D, LAMC1, AKAP12, SEC23A, LUM,
ADAMTS1, ZFPM2, CCL19, BIK, SRPX, KRT19, ITIH5, GBP1, PLN, AHR, ZNF432, FUCA1, PDLIM3, ACTG2, POLR2L, PLSCR4, MEIS2, ATP5PF, GRB14, AGRN, EFEMP1, LGALS3, INSIG1, MGP, S100A14,
PCK1, PDP1, COL4A3, PLEKHF2, ARHGAP29, MXRA7, HERC5, ENPP2, IFI27, SAMSN1, LGALS1, SLC12A2, ELK3, AREG, SRSF1, OGN, GPNMB, IFI6, FAM3C, AP3S1, MTF2, AHCY, TGFBR2, CAP2, PLCL1,
PPFIBP1, ADH1B, RGS5, LSM5, IFIT1, NR2F1, THAP11, GPM6A, TMC5, NAV2, IGF2BP3, CAB39, MX2, CKB, ST3GAL5, STUB1, CRIP1, IFITM1, NBEA, ARHGDIB, NPIPB3, CDK1, IFIT5, LGALS4, HHEX,
PCP4, TMEM123, ADGRF5, BCHE, CRYBG1, DMD, NPY, STMN1, PEG10, PCLAF, GSTM3, NPR1, GAS1, KAT6A, EFNB2, FABP4, ADGRG6, ZWINT, IFI44, NDUFB2, TKTL1, SUCLG2, PLS1, CNN1, RAP2C,
TIPARP, TCEAL1, KCTD12, TCF21, PLIN1, ARL5A, TGFBR3, TUBA1A, ASPN, ILK, MEIS1, COMMD8, LDB3, NFIB, IFITM2, RP2, CCL20, HMGN4, S100A4, CCN1, WSB1, DEK, RIN2

Gene list: Butein
